# betulin-7454

Organism: Homo sapiens
Source: Harmonizome dataset CMAP Signatures of Differentially Expressed Genes for Small Molecules
Set type: small molecule perturbation
Association: gene-small molecule associations by differential expression of gene following small molecule perturbation
Measurement: gene expression by microarray

Increased expression (98):
ALDH4A1 TTC9 RNFT2 GLB1L PHKA2 GIT2 TRIM2 MT1H C1QL1 ACRV1 PPIL2 BMP5 PCNX1 NUP62CL NF1 MT1G DLG5 EPB41L5 RIN3 OAS3 PDLIM5 RABGAP1 VAMP5 CXCR4 SLC2A9
HFE LINC01587 RHPN1-AS1 APOC1 MBL2 DUSP13B MDM2 CAPG ZNF211 SCUBE3 SLC30A1 HLCS SEMA6B BCL2 RGL1 RANBP3 STAT5B SPSB3 CYBB KLHL25 ARHGEF38 TRIM68 USP34 AKR1C1 HPGD
RTEL1 MAFB S100A8 MT1E HSF1 TMC7 CDC14A MT1HL1 SNCG KLHL22 KDM8 LENEP PHC3 TTLL5 NPFFR1 OGA GNB1L MID1 MYL6 IKBKE SIK3 TAFAZZIN MT1F RPS4Y1 PRKCE
MT1X MASP2 USP2 MRNIP SLC1A7 TNFRSF25 IQCK RARA HSPG2 CATSPERZ A4GALT SUGP1 MACO1 HLA-C DST MT2A TLE4 STX7 PTPRS SH3GL3 GJB3 FLJ42627 PML

Decreased expression (97):
AGBL5, ATAD3A, ATP11B, CD320, CEBPA, CIC, CISH, DDIT3, DEAF1, DIXDC1, DNAL4, DNMT3A, DSCAM, DUSP8, DYNC2H1, EFNA3, EHHADH, ERO1A, FBXO46, FEM1C, FRS2, GAB2, GCHFR, GNE, GRAMD2B,
GRAMD4, H2AC18, HDAC11, IPPK, JRKL, KIZ, LHPP, LHX1, LNPEP, LOC202181, LRRC61, LZTFL1, MAMLD1, MAP3K1, MAP3K14, MAPKBP1, MBTPS2, MCMBP, MED15, METTL16, METTL25B, MFSD11, MRPL44, MSX1, MXD3,
NACA2, OBI1, OSGEPL1, PHLPP1, PIGH, PIP5K1C, PLA2G15, PRODH, PSME3IP1, PTPRE, RABL3, RARS1, RNF121, SAV1, SCAMP5, SCHIP1, SERTAD3, SFT2D2, SIK1, SIRAL2, SLC12A9, SLC35F5, SLC36A1, SLC66A2, SMA4,
SMUG1, SP1, SREK1IP1, ST3GAL5, STAG3, STK16, TAP1, TMPRSS4, TMSB15A, TRAPPC14, UBIAD1, UFSP2, USB1, USP18, VAV1, VGF, VPS33A, YIPF1, ZFTA, ZKSCAN3, ZNF219, ZNF324
